Organism: Rattus norvegicus
Source: Enrichr library DrugMatrix
Set type: genes differentially expressed in rat or human cells and tissues after a compound
Resource: https://ntp.niehs.nih.gov/drugmatrix/

Up-regulated or higher (298):
Mybpc3, Ehd4, Rpl23, Cidea, Mpc1, Atf3, Map2k1, Gdi2, Sms, Fundc1, Coa5, Smtn, Fam120a, Cryab, Mrpl30, Rhoa, Glod5, Lamb1, Fth1, Dnlz, Mrps24, Abra, Nr1d2, Psmb10, Pecr,
Psmb7, Me1, Lias, Nexn, Cox8b, Ndufaf8, Ivd, Eef2, Spink8, Nfe2l2, Kdelr1, Oxr1, Ddx1, Cstb, Slc25a30, Mrps28, Pdlim1, Psma5, Luc7l2, Popdc2, Mrps14, Pdp1, Sox18, Jade1, Ppp2ca,
Mgat3, Fos, Hibadh, Ldhb, Ptgis, Gfpt2, Tsc22d1, Ltbp4, Sdhb, Puf60, Tst, Dgat2, Psmd3, Acadl, Atp2b1, Hao2, Hprt1, Tnni3, Ak3, Ndufa3, Adamtsl4, Tmem14c, Mrps23, Hmox1, Ugp2,
Adamts1, Mmrn2, Ptp4a3, Ppm1b, Csde1, Acat1, Eif2s1, LOC120101643, Lamtor2, Ndufb7, Spop, Sesn1, Clic2, Rd3l, Isg20l1, Clic5, Sorbs1, Bola3, Ybx1, Bag3, Psme1, Aifm1, Btg2, Hadh, Hikeshi,
Sertad1, Trap1, Psmc4, Mrps9, Napa, Ppp2cb, Clu, Uqcrc2, Pdk4, Nnt, Srsf11, Araf, Higd2a, Timp2, Septin2, Psmb3, Eef1b2, Kmt2b, Eif4a1, Gda, S100a1, Echs1, Dars1, Ddx6, Mrps35,
Zfp36l2, Tcea3, Anxa5, Fmc1, Gclc, Rab6a, Penk, Acaa2, Xirp1, Man2c1, Hspe1, Cyp1a1, Akr1b1, Pole4, Phlda1, Tff3, Resf1, Cpt1b, Ndufa10l1, Ube2b, Bhlhe41, RGD1563521, Hspb6, Brox, Bpnt1,
Ramp2, Cops4, Raly, Dexi, Cycs, Naxe, Cox6a2, Stat3, Adprhl1, Psma4, Pdlim3, Klc1, Cdv3l1, Pacsin3, Nsa2, Tmem82, Use1, Igfbp6, Selenow, Selenbp1, Nit2, Plk2, Nudt3, Tpm4, Jup,
Tnfrsf12a, Idh3g, Chst10, Ccng1, Rtn2, Klf9, Id3, Nedd4, Hrc, Rapgef5, Herpud1, Ehd2, Slc35f5, Rps20, Srsf5, Hrg, Ca14, RT1-Da, C18h18orf32, Card19, Fabp4, Lcp1, Pkig, Rexo2, Cox10,
Emc2, Nid2, Etfb, Cox7b, Usp2, Guk1, Smad5, Pdk1, Rpl6, Decr1, Rab11a, Gspt1, Ppa1, Psmd12, Maf1, Ibsp, Cox14, Dcxr, Id1, Fam76a, Cox17, Ndufb8, Hadhb, Csrp3, Ndufb10,
Pdlim4, Suclg1, Ccl2, Emc3, Ets2, Dhrs7c, Eif3a, Gbe1, Bcas2, Gfm1, Tmem80, Phldb1, Mgat2, Retsat, Capn15, Rpl10a, Cavin3, Lmcd1, Marchf6, Pabir1, Rnaset2, Apoo, Samm50, Myh9, Mrpl28,
Hspb8, Sert1, Fxyd2, Utp3, Abcf2, Septin9, Amfr, Atp5pb, Vps51, Gars1, LOC100125365, Akr1a1, Plaat3, Tfam, Schip1, Hipk1, Mylk3, Tmed2, Rpl10, Acads, Ttc1, Bsg, Gadd45a, Anxa1, Rere,
Pxmp2, Wbp2, Mrpl11, Atp5f1c, Habp4, Gamt, Tnnt2, Tmem256, Atp5mc1, Pelo, Mrpl9, Selenop, LOC120102456, Lynx1, Tmem126a, Cd36, RGD1561181, Lmod2, Baiap2, Pnpla2, Med1, Ciapin1, Banf1

Down-regulated or lower (302):
Abhd8, Abi1, Abtb2, Acly, Acot13, Acta1, Actn2, Agl, Agrn, Akap4, Alas1, Alas2, Alox15, Alpk3, Ankmy2, Ankrd10, Anp32e, Ap2m1, Arhgap21, Arid2, Arl6ip5, Asic3, Atp1b1, Atp5f1a, Atp5mc3,
Atp5mf, Baat, Babam2, Bgn, Bmal1, Bpgm, Bri3, Btbd1, Bzw2, C19h1orf198, C1qbp, Calm2, Calm3, Casq1, Casq2, Cavin1, Cavin2, Cbx6, Ccdc141, Ccdc59, Ccn3, Ccni, Cdc42, Cdkn1a, Cep85,
Chchd3, Cisd1, Cisd3, Ckap5, Ckm, Clk4, Clns1a, Cltc, Col4a1, Col5a1, Col5a3, Col6a1, Commd9, Coq3, Coq7, Cox5a, Crym, Cs, Ctbp1, Cxxc5, Cyb5b, Dcn, Ddit4l, Ddx27, Dennd2b,
Dennd5a, Depp1, Dlat, Dlc1, Dnaaf9, Dnaja2, Dnajc15, Doc2g, Dram2, Dsp, Dusp11, Dusp7, Dynll1, Dyrk2, Ednra, Efnb3, Efr3a, Egln1, Egln3, Eln, Emc10, Enpep, Fblim1, Fem1b, Fgf9,
Fh, Fhl2, Fkrp, Flna, G0s2, Gask1b, Gclm, Gja1, Gpc1, Gsta2, Gstp1, Hacd1, Hacd2, Hand1, Hmgn3, Hnrnpm, Hspa5, Hspa8, Hspb3, Htra3, Igfbp5, Immt, Inha, Inpp5a, Irx4,
Itga7, Itm2c, Jam2, Katnbl1, Kcnk3, Kdelr2, Klc4, Lage3, Lamb2, Lamtor1, Laptm4b, Ldha, Ldhal1, LOC690109, Loxl1, Lrpprc, Ltn1, Lypla2, Manf, Mapk6, Mavs, Mdh2, Med25, Mgp, Miga2,
Mims1, Mrpl17, Mrps30, Mrps5, Mxd4, Myh11, Myl3, Ndufb11, Ndufs2, Ndufs6, Ndufs7, Ndufv2, Nedd8, Nek7, Nisch, Nlgn2, Nomo1, Npepl1, Nptxr, Nr2f6, Numa1, Oxa1l, P4hb, Pccb, Pcolce,
Pde4dip, Pdk2, Pfkm, Pgam1, Pgap2, Pgap6, Phb2, Phlda3, Phospho1, Pitpnb, Pkdcc, Pla2g5, Plaa, Plekhf1, Pnrc1, Pnrc2, Poglut3, Polr2f, Postn, Ppif, Ppp1cb, Ppp1r14c, Ppp1r3c, Ppp2r1b, Prdx2,
Prph, Prr14, Psmc5, Ptcd3, Tep1, Ptpn11, Pts, Qki, Rack1, Rarres2, Rbbp7, Rbpms, Rbpms2, Rcan2, Rfc1, Rnasek, Rnf114, Rnpep, Rpl29, Rpl32, Rpl35a, Rpl39, Rps17, Rps6, Rps8,
Rpsa, Rrad, Rrp7a, Rtl8a, Rxrg, S100a16, Scn1b, Scn7a, Scp2, Selenof, Serpini2, Sgcb, Sh3bgr, Shmt2, Slc12a7, Slc25a3, Slc25a4, Slc38a2, Slc4a1ap, Smpd1, Snx3, Sod1, Sod2, Sparc, Sparcl1,
Spcs3, Sptbn1, Srm, Stard7, Dst, Tagln, Tagln2, Tarbp2, Tcp1, Tfrc, Tgm2, Thada, Timm13, Timm17a, Timm21, Tjp1, Tle5, Tln2, Tmcc2, Tmed9, Tmem50a, Tob2, Tpm2, Tppp3, Tpt1,
Trim35, Trim63, Tsen34, Tspan3, Ttn, Ttyh3, Tuba1b, Txn1, Ucp2, Uqcrh, Urod, Vamp4, Vdac2, Vdac3, Vegfa, Vegfb, Vezf1, Vim, Wdr13, Wls, Xpo7, Ybx3, Ywhah, Zeb1, Zfp142,
Zfp219, Zfp36l1

Set: Troxipide-1200 mg/kg in CMC-Rat-Heart-1d
